# Up-regulated Genes Overlapping Between PRC2 KO At 3 Mon And HD Mouse Models PMID27526204

Organism: Mus musculus
Source: Enrichr library HDSigDB Mouse 2021
Set type: gene signatures collected for Huntington's disease research
Resource: https://www.hdinhd.org/

Genes (15):
- Hoxc4 (homeobox C4)
- Vgll2 (vestigial like family member 2)
- Onecut2 (one cut domain, family member 2)
- Hoxd8 (homeobox D8)
- Tal1 (T cell acute lymphocytic leukemia 1)
- Twist1 (twist basic helix-loop-helix transcription factor 1)
- Wt1 (WT1 transcription factor)
- Dsp (desmoplakin)
- Insyn2b (inhibitory synaptic factor family member 2B)
- Cdc50b (cell division cycle 50 P4-ATPase accessory subunit B)
- Pou4f1 (POU domain, class 4, transcription factor 1)
- Cdkn2a (cyclin dependent kinase inhibitor 2A)
- Sfmbt2 (Scm-like with four mbt domains 2)
- Cnmd (chondromodulin)
- Gpr101 (G protein-coupled receptor 101)

Study: PMID:27526204
